Gene set: TRPV5
Species: Homo sapiens
Database: Harmonizome dataset LINCS L1000 CMAP CRISPR Knockout Consensus Signatures
Description: transient receptor potential cation channel, subfamily V, member 5. This gene is a member of the transient receptor family and the TrpV subfamily. The calcium-selective channel encoded by this gene has 6 transmembrane-spanning domains, multiple potential phosphorylation sites, an N-linked glycosylation site, and 5 ANK repeats. This protein forms homotetramers or heterotetramers and is activated by a low internal calcium level. [provided by RefSeq, Jul 2008] (NCBI Entrez Gene Database, 56302)
Link: https://ncbi.nlm.nih.gov/gene/56302
Set type: gene perturbation
Association: gene-gene associations by differential expression of gene A following perturbation of gene B
Measurement: gene expression by L1000 assay

Increased expression (249):
RPS4Y1, SLC25A13, TACSTD2, GRIA2, BASP1, EIF1AY, MAP7, CPB1, CDC42EP3, KDM5D, RNASE1, MET, FOLR1, LRIG1, MT1M, SERPINI1, APOLD1, LGR5, TPSAB1, DACH1, DOCK9, PHACTR2, MNAT1, SLC19A2, DDAH1,
DDX10, HSPA1A, CHD7, SMAD7, CADM1, CFB, GALNT3, DYNLL1, AUTS2, CRIP1, SERPINA1, KANK1, PCP4, UBL3, EXT1, ZMYM2, PDGFC, ANXA3, MICAL2, STXBP6, HMGN3, MYB, FCER1A, SH3BP4, MT1F,
YAP1, PLPP3, DCLK1, AGT, GMPR, NOTCH2, DDIT3, PUF60, MRPS30, PEA15, TPD52L1, RHOB, FRY, LEF1, MSLN, DEPTOR, EGFL6, ALDH1A1, PTER, ACD, MS4A4A, SPRY1, NOX4, RHOBTB1, REXO2,
STC2, ROCK2, ACSL1, ASPN, COMP, NAMPT, UCP2, ENPP4, EFNB2, SORT1, ARPP19, SCGB1D2, DCN, SIK3, PPM1H, CD163, YTHDF1, ADAMTS1, CHAC1, PPFIA1, AMOTL2, MOB4, PTPRG, MTRR, TJP2,
GGH, PMP22, CPA3, LDLRAD4, TSPAN12, TTN, SGK1, STAM, SLC1A3, C5orf22, NECTIN3, ALDH8A1, COL11A1, CSRP1, WFDC2, INHBA, DUSP1, GAB2, PDZK1, PDLIM4, TPPP3, PTK2, SAMSN1, TMEM267, ELN,
BAZ2B, PTGER4, COBLL1, KRAS, PLXNC1, QDPR, ANOS1, SC5D, ZBTB18, COQ8A, DCPH1, CKM, PELI2, ARMCX5, ADSL, COMT, PON2, NPTN, SOX17, TAX1BP3, SLCO4A1, HIC2, LUM, SOCS2, HAT1,
CTH, CFH, SGMS1, STC1, CLDN3, TES, KIF5B, TCF12, KLF9, C2, RNF43, CENPU, SIAH2, MEST, NUDT15, HPN, ANKRD27, CLU, ID4, KLHL2, SLCO4C1, SMPDL3A, CASP3, GALC, CRYM,
BCL7B, CREB1, TSPYL5, BID, ITSN2, MFAP5, ING3, GYG1, GPX3, SORD, TMPRSS4, MAD1L1, HMGXB4, SKP2, BTBD3, MAPK6, PLBD1, SLC2A6, ACTC1, KLHL41, ENPEP, ETF1, TFB2M, RBM7, TEK,
TMEM176B, ORC4, SPOCK1, TPST2, CRY1, LOX, WBP11, EFR3A, FAM107A, AKR1C3, ICE1, TMSB15A, TYW2, MICU2, MS4A6A, ESR1, ARHGEF7, NIBAN1, MERTK, RNF6, G3BP1, SORBS2, GREM1, STK26, PANX1,
DENND5A, HTATIP2, PLS3, MTMR2, CHI3L1, ACKR3, PTPRD, CHKA, RIT1, C1QB, BCAT2, GCH1, EXPH5, TMEM87A, PTS, COL9A2, NOC3L, HSD17B6, ASNS, PATZ1, SNX10, ABL1, ADGRL4, FCER1G

Decreased expression (250):
XIC, BPHL, AKR1B10, PLK1, EIF2S3, IKBKE, RARRES1, XPO7, LCP1, FCGBP, DKK1, EIF4B, PLIN3, S100A7, OPHN1, MS4A1, MGP, JPT1, GUCY2C, SFRP1, HOXC6, RPL36, ACTA2, KCNN4, GRB7,
NPIPB3, PEG3, ADORA2B, ADAM28, SRC, ADM, GOLGA8A, CA12, MUC5B, RPL14, SRPX, FABP4, ANXA6, SMC1A, PROM1, ALDH1A3, NFATC3, AMIGO2, RHOA, NELL1, CAMK2N1, RNASET2, RBBP4, STOM, STEAP3,
ATP1A1, LITAF, C7, TCTN2, CXCL8, MAB21L2, RPS26, CRABP1, ACTB, SPINK1, ASCL1, F2RL1, MIA, EFNA5, ETFB, LAMB1, PDCD4, PADI2, CLCA2, BAMBI, ERAP2, MRC2, ALDH5A1, PDE4B, ADGRG6,
SPINK2, HAL, RGS4, CHP2, TMEM255A, HOPX, ANO10, APOD, RFNG, NPDC1, MBOAT7, GBP2, TUBB2A, FGFBP1, MKNK2, MOXD1, CDC42, RPS14P3, MEN1, TMC5, TMBIM6, BAALC, AK4, TFCP2L1, KLHDC8A,
PTCH1, PITX1, L1CAM, HS3ST1, AQP8, ABCG2, FERMT1, NLGN4X, ATP5F1D, ATP10B, SCD5, PTHLH, DIRAS3, DEFB1, CASP2, TMT1A, GYPC, SELENOP, CIRBP, SEL1L3, ASAP1, LGALS13, ANXA2P2, COL4A6, METRN,
EEF1A2, INAVA, PLP1, COL6A1, CAV1, TRPM4, ABCC3, SLC4A1, ECPAS, NUDT11, NAP1L1, PTPN13, DLST, MPO, PRNP, CHST3, MTA1, HNRNPL, CLEC11A, MAP4, ISCU, ATP5MC2, DDX42, TMED9, AMZ2,
SKAP2, CLDN8, SYNM, STK17A, RHCG, NETO2, CYB561, PRR11, DHRS3, PHLDA1, SERPINB5, KRT2, CLCA4, MS4A12, CD59, SPARC, SMARCD2, SH2B2, RPS9, HFE, CCNI, SPATS2, ZNF160, VIM, MAFG,
EDN3, HTRA1, OLFM1, S100A10, TFDP1, NVL, UQCRC2, CD1B, GMDS, CYP26B1, SLC25A37, NQO2, CHGB, FBXW7, TOMM34, LIMD1, IGBP1, FSCN1, DMAC2L, CSTB, PLA2G2D, MEF2C, SCPEP1, EEF2, PRKDC,
SHCBP1, TESC, S100B, LIG1, DHRS9, CD52, SND1, DDB2, DDX11, RBBP7, GCNT3, EPRS1, HILPDA, TPX2, CALML5, LTA4H, F3, FN1, AHCYL2, ADA, AQP3, DDIT4, C6orf62, PITX3, ALDH3B1,
CNIH3, PABPC3, RPS6KA1, DDR2, AP1S1, POPDC3, SCNN1B, PLCG2, ZNF721, CHST1, COPZ1, HLA-DOB, FHOD3, EEIG1, ALAD, PTPRZ1, PRKCA, CPEB1, LTB, RFX5, PRKACA, BTNL8, TCF7, ZNF451, NUTF2
